# GSTA4

Organism: Homo sapiens
Source: Harmonizome dataset LINCS L1000 CMAP CRISPR Knockout Consensus Signatures
Set type: gene perturbation
Association: gene-gene associations by differential expression of gene A following perturbation of gene B
Measurement: gene expression by L1000 assay

glutathione S-transferase alpha 4. Cytosolic and membrane-bound forms of glutathione S-transferase are encoded by two distinct supergene families. These enzymes are involved in cellular defense against toxic, carcinogenic, and pharmacologically active electrophilic compounds. At present, eight distinct classes of the soluble cytoplasmic mammalian glutathione S-transferases have been identified: alpha, kappa, mu, omega, pi, sigma, theta and zeta. This gene encodes a glutathione S-tranferase belonging to the alpha class. The alpha class genes, which are located in a cluster on chromosome 6, are highly related and encode enzymes with glutathione peroxidase activity that function in the detoxification of lipid peroxidation products. Reactive electrophiles produced by oxidative metabolism have been linked to a number of degenerative diseases including Parkinson's disease, Alzheimer's disease, cataract formation, and atherosclerosis. [provided by RefSeq, Jul 2008] (NCBI Entrez Gene Database, 2941)

Increased expression (249):
CLU, RGCC, CD55, S100A9, TNFSF10, H2BC5, IL15, ELANE, PDE4B, IKBKE, IFIT3, OXA1L, DNAJA3, FBN1, MYB, SLC31A2, CRK, RUNX1, MPO, FABP4, DRAM1, RSL1D1, SOCS1, COL14A1, CXCL10,
LY96, CD59, GUCY2C, ENPP2, PXDN, CCN2, IL15RA, RAPGEF5, CPA3, CFH, CXCL11, MED6, BIRC3, CASP4, ISG20, ATF3, PLSCR1, SGK1, GAB2, MT1E, CGRRF1, XIC, DMAC2L, ZNF430, SPARCL1,
RTN2, HNMT, ETS2, LMO2, GCH1, IFI27, FZD6, TLR2, SERPINB1, B3GNT2, IRAK3, F2RL1, TFEC, CLDN10, ALCAM, KCNJ15, MCL1, RMND1, PMAIP1, SLC22A4, ERG, TACSTD2, SAP30, MYO1C, HOXC6,
CSTA, HTATIP2, CA2, RABGGTB, SNAPC1, TRIM22, CTSS, FRY, CMAHP, SPART, PDGFRL, NUPR1, CD69, MYBPC1, ZKSCAN1, CITED2, PRTN3, CCNA2, GLUL, FBLN5, MNDA, SPRR2B, USP15, MMP12, RAB32,
IDO1, EVI2A, CAV2, UBE2B, H2AC8, CXCL13, GBP1, PIBF1, CCP110, ADPRM, GBP2, DOCK9, COQ8A, CSGALNACT1, KLF6, NIP7, TFPI, CXCL12, CXCL1, INHBA, COL15A1, AKAP12, RRAGD, LOX, ATP6V1C1,
SERPINB3, HSPA4L, PLSCR4, CXCL8, TASOR2, FNDC3A, SOD2, C4BPA, GOLT1B, CTNNAL1, HSPA1A, IL1R1, FLT3, GREM1, MOAP1, VWF, LOXL1, RCHY1, ZNF267, PDSS1, H2AC25, RPP14, CCDC170, ITGA6, STRN3,
S100A7, TFF3, BDNF, GMPR2, EIF5, HLA-DRA, MSRB2, INPP4B, IL10RB, FAR2, GATM, NMD3, AOX1, TRIM38, UBE2L6, TAGLN, HBB, ZNF200, PTGER4, DGLUCY, PLIN3, PTER, EMCN, NDC1, TTN,
S100A2, MICB, IFI44, MLLT10, IFIH1, SRGN, CREM, SAV1, CXCL6, PLAU, MED17, EAPP, DSE, SFRP4, MRPL48, AZU1, RBM3, TRIM14, MCTP1, NCK1, RTP4, SLC7A11, LYRM2, MAP7, PRKCH,
CD93, ACTA2, STC2, PEX3, SERPING1, YIPF5, NUBPL, FGF13, TOX3, ZEB1, SLC15A2, SULF1, GUSBP3, PSPC1, MTF2, SERPINB4, IFI44L, ETNK1, TEX10, ZFP36, CYP4B1, MX2, CLCA4, RND3, FNDC3B,
GLIPR1, KIT, SERPINB5, NNMT, GDE1, COMMD3, DCPH1, LTBP2, DNAJB9, CYTIP, MT1G, TM2D1, ZNF652, ATG5, CDS1, E2F8, RGS13, CAST, PHACTR2, CHSY1, RYR1, HSPH1, LAMP2, CASP1

Decreased expression (250):
GNAS, TFPI2, PCNA, CHKB, CHP1, LAMB1, STK10, ZFP36L1, MAOA, TSPAN13, FASN, BCHE, PPP1R1A, SIRT3, HLA-DQA1, PTCH1, NUDT11, SLC7A5, CES1, KRT19, DEGS1, SEPTIN9, SCNN1A, EPHX1, CTPS1,
AOC1, S100A10, LAMP5, E2F2, NKX2-2, NPTX1, S100B, SIDT2, PEG3, ASS1, MMD, TUBB2B, TLN1, PLAAT3, COL6A1, PCP4, APMAP, LEFTY1, POLR2D, PRKCB, CAMK2N1, MLPH, PEG10, PCDH9, FCGBP,
AKR1D1, CUEDC1, GSDME, RPS4Y1, KCNJ16, TGFB1, EIF5A, MAP1B, PLK1, GPM6B, MXRA7, CTSZ, INAVA, FAM234B, DHDDS, PNMA2, PIN1, ZBTB38, NCAM1, SCRG1, SYNM, CLIC3, RAC1, EIF1AY, LMO3,
RRBP1, DSTN, PTMS, ZDHHC7, UBE2S, TAPBP, CCNI, GFAP, ADISSP, COL9A3, AKR7A2, ZNF589, CA12, COL6A2, PYGL, A2M, ADCY1, TRPM4, SMAD7, GRIA2, SERPINA3, KCNN2, CXCL14, ATP1B3, TM9SF3,
SORBS1, MARCKSL1, SOX11, IDH3B, BEX1, ABHD17A, ATP2B4, HNRNPL, SRPX, NELFCD, SRC, YBX1, INSM1, NPY1R, MAD1L1, PCBP2, FAM162A, PYGB, FLRT3, ARSL, ADGRG6, TMEM158, MEF2C, COL4A6, LOC283683,
PHACTR1, MAZ, SCD, ID1, FOXG1, PBX1, PRUNE2, GPR17, MTA1, TGFBI, KCNB1, KIF1A, COL9A2, JUND, NLGN1, CDH1, MUC2, PBLD, KDM5D, F12, GLO1, IGFBP1, ATP5F1E, PDE8B, GINS1,
GLDC, PLBD1, PRKCA, JAKMIP2, CS, TCEAL2, PRR7, SH3GLB2, PLAAT1, TAF15, PPP2R2B, GALNT11, MSX1, DLX5, SERPINA7, EFNB2, SDC3, RNF130, PFN2, CANT1, TIMP4, KIF13B, OLFM4, CCND2, CDH10,
F3, CHD3, HMGN2, LGSN, HOMER2, TCL1A, IGSF3, TUBB2A, SLPI, TUBB4B, KIF21B, MAP2K2, B4GALT1, SMTN, ITPK1, EML3, CLCA1, NPRL2, CX3CL1, PLA2G2A, ABHD6, ALDH3A2, ARG2, RUBCNL, ENTPD6,
NVL, RERE, DHRS11, ZW10, SPEN, GPC1, UGT2B17, ATP1A2, SSX2IP, CSAD, MTARC1, REEP1, CX3CR1, SYBU, TECR, BTBD2, ENPP4, G6PC3, GNB2, HMG20B, SLITRK3, NELL2, FAM149A, CYBA, SCN3A,
PRKCZ, PENK, CUX2, UBE2M, MAST3, TBC1D16, MBL2, SETBP1, DIPK1A, KCNMB1, G6PD, TP53I11, SERPINA4, MINK1, PLXNB2, GPX3, ABCA5, GABBR1, MGAT4B, ARF3, SEMA4G, CPS1, NBEAL2, PIK3R1, BRINP1

Link: https://ncbi.nlm.nih.gov/gene/2941
